Set: Cyclosporin A-350 mg/kg in Corn Oil-Rat-Spleen-1d
Species: Rattus norvegicus
Database: Enrichr library DrugMatrix
Set type: genes differentially expressed in rat or human cells and tissues after a compound
Resource: https://ntp.niehs.nih.gov/drugmatrix/

Up-regulated or higher (331):
Acaa2, Acly, Acp5, Acsl4, Acta2, Acyp1, Adam15, Adgre5, Akr1a1, Akt2, Alas2, Alox15, Amy2-ps2, Anapc5, Anp32e, Ap2m1, Araf, Arf4, Arf5, Arhgap45, Arl6ip5, Arrb2, Atm, Atp13a1, Atp13a2,
Atp1b3, Atp5mc2, B3GNT1, Bcap31, Bnip3l, Bpgm, Bri3, Brk1, C17h6orf62-ps1, C1h19orf12, C1qa, C1qb, C1qbp, C1qc, Canx, Capg, Ccl2, Ccni, Cd36, Cd44, Cd74, Cdc25b, Cdc50a, Cela1, Cib1,
Clec4a3, Clic2, Cln6, Clps, Cltc, Clu, Cmtr1, Cnn2, Cnot2, Cnot8, Cnp, Cnpy3, Col6a1, Copa, Copz1, Coro1b, Cox5a, Cp, Cpa1, Cpb1, Cr1l, Creld2, Cs, Csde1, Csrp1,
Cstb, Ctbp1, Ctdsp1, Ctrl, Ctss, Ctsz, Cuta, Cxcl10, Cxcl11, Cyb561a3, Dennd5a, Derl1, Dhrs1, Dnaja2, Dnase1l3, Dnpep, Dstn, Egln1, Ehd1, Ei24, Eif5, ELA2, Eln, Esam, Etnk1,
Ets1, Eva1b, Fabp4, Fam111a, Fam117a, Fam174a, Fbh1, Fbxl5, Fcgr3a, Fcna, Fech, Fermt3, Fkbp11, Flna, Fnbp4, Furin, Gabarap, Gapvd1, Gbp2, Gdi2, Ggh, Glul, Gnb1, Gngt2, Gp2,
Gpcpd1, Grn, Gsap, Gstp1, Guk1, H1f0, H2ax, Hck, Hdac7, Hemgn, Herpud1, Hipk1, Hmox1, Hnrnpa1, Hnrnpf, Hnrnpk, Hspa5, Hspa8, Htra1, Ifit3, Ip6k1, Irak1, Irf1, Irf5, Irf7,
Irf9, Itgb2, Itm2c, Kdelr1, Kdelr2, Pnp, Kmt2b, Kmt2c, Lamtor1, Lamtor4, Laptm5, Lbr, Ldha, Lgals3bp, Limd2, LOC100125365, LOC120101643, LOC312678, LOC641523, Loxl1, Lrp1, Ltbp4, Lyz2, Maf, Manf,
Marcks, Marcksl1, Mast3, Mfge8, Mkrn1, Mob1a, Mpst, Mrfap1, Ms4a7, Mtch2, Myadm, Myh9, Myo1g, Nap1l4, Ndel1, Ndufb5, Nedd4, Cbfb, Nherf1, Niban2, Nlgn2, Notch2, Nploc4, Npy, Nr1h3,
Nudt4, Oasl, Osbpl9, P4hb, Parp14, Pecr, Pfdn2, Phospho1, Pik3cd, Pla2g1b, Plac8, Plbd1, Plbd2, Plcg1, Pld4, Pon2, Ppfibp1, Ppp1cc, Ppp2cb, Ppp2r1b, Prdx1, Prdx2, Prelid1, Prex1, Prf1,
Prph, Prr13, Psmb10, Psmb7, Psmb9, Psmd11, Psmd2, Psme1, Psme4, Ptcd3, Ptp4a3, Ptpro, Pttg1ip, Rack1, Rasa3, Rassf5, Rbm3, Rcn3, RGD1561181, RGD1563521, Rhoa, Rnf10, Rnf114, Rnps1, Rpl10,
Rpl12, Rpl32, Rpl6, Rps10, Rps17, Rps3a, Rrbp1, Rsad2, RT1-Da, RT1-DMb, S100a4, Samd9, Sdf2l1, Sec11c, Selenof, Selenow, Sephs2, Septin1, Serp1, Sert1, Shisa5, Slc25a36, Slc40a1, Slpi, Smad5,
Snw1, Snx3, Snx5, Sod2, Sparc, Spcs3, Srsf5, Ssr2, Stat1, Stk38, Stmp1, Sycn, Sypl1, Tagln2, Taldo1, Tatdn2, Tcf7, Tgm2, Tgoln2, Tln1, Tm9sf4, Tmcc2, Tmed10, Tmed2, Tmed7,
Tmed9, Tmem176a, Tmem223, Tmem50a, Tnip1, Tpm4, Tpt1, Trak2, Tuba1b, Tubb5, Txn1, Tyrobp, Ube2z, Ubl3, Ubqln4, Ucp2, Unc93b1, Usp18, Usp3, Usp7, Vamp2, Vcam1, Vmp1, Wbp2, Xpo7,
Ybx3, Ypel3, Ypel4, Ythdf3, Zfp638, Zg16

Down-regulated or lower (269):
Stmn1, Sod1, Macroh2a1, Cops4, Nrep, Coq3, Gpr21, S100a9, Zfand6, Snrnp25, Hmgb1, Atp5mf, Sh2b1, Tln2, Trappc2, Serpini2, Lsm3, Faap24, Zmynd8, Ran, Ptprj, Ints13, Cavin1, Capn15, Mmp14,
Top1, Spop, Pdia3, C1h11orf58, Mrps28, Rrp7a, Tsc22d4, Alpk3, Ctsh, Id2, Phb2, Arhgef18, Cd37, Ppm1f, Evi2a, Rilpl2, Ccng1, Rpl23, Cd48, Kank1, Sft2d1, Cox7a2l, Nptxr, Ddx24, Apobec1,
Actl6a, Psma6, Katnbl1, Gldc, Lyar, Ndufb10, Dynll1, Dnajc9, Mrpl18, Zfx, Pcmtd2, Arhgdib, Cdc42, Rnpc3, Popdc2, LOC498277, Fcgr1a, Tmem14c, Hspe1, Llph-ps1, Eif5b-ps1, Cnot9, Mrps5, C1h11orf98, Smim7,
LOC685020, Cycs, Kcna2, Rps19, Pabir1, Pola2, Asic3, Fth1, Ap1s2, RBMXRT, Rps6, Dek, Cxcl12, Fbl, Mgat3, Stt3b, Sdhb, Atp2b1, Rexo4, H2az2, Hmgb2, Cnot10, Mrpl21, Asxl1, Ccnt2,
Usp2, Psma5, Rrm1, Eef1b2, Snrnp27, Spon2, Gsta2, Rexo2, Banf1, LOC366772, Ints14, Sars1, Ccna2, Lsm5, Jchain, Tardbp, Dusp2, Slu7, Foxa3, Eif2s1, Pkd2, Cert1, Dapk1, Ptprc, Fbxo7,
Ptpn7, Ndufa5, Nxt1, Ndufv2, Tbce, Rps15, Anapc2, Inhbe, Cyp1a1, Zeb1, Psmb3, Farsb, Atp5mc3, Papss1, Gstt3, Mrpl28, Gadd45gip1, S100b, Shmt2, Rbis, Slc25a3, Cad, Pgap6, Adra1b, Hacd2,
Pip5k1c, Prg2, Bola3, Slc6a18, Slc48a1, Vps51, Psma2, Foxn3, Srrm2, Slk, Gpha2, Ibsp, Msl2, Psma4, Zfp36l2, Cenatac, Ptpn6, Rps11, Ankrd13a, LOC685548, Ghdc, Glod5, Ssr3, Cyb5a, Abhd8,
Chst10, Snrpel1, Atp5pb, Pilrb2l2, Clta, Tpm2, Desi2, Cndp1, P2rx2, Dusp7, Sms, Pts, Vamp4, Rfc3, Atp5f1d, Rpl13a, Krt15, Leng9, Pnrc1, Rhoc, Ptgds, Fcmr, Rai14, Micos10, Tnf,
Trir, Urod, Blk, Tacr1, Mrps12, Sub1, Mki67, Mtrf1l, Eif4e2, Mxd4, Pcna, Pld2, Emc10, RGD1564906, Pop5, Stx1b, Hmga2, Gar1, Cdk1, Ca2, Ankrd13c, Chd4, Ccl6, Gins1, Fcf1,
Lsm14a, Atp5mc1, Ldhb, Slc7a12, Npm1, Rnasel, Serbp1, Ube2e2, Ndufb8, Tmem134, Pck2, Tnfsf12, Akap17a, Prpf38b, Rab24, Bola1, Vdac2, Ppp4r3a, Gmfg, Swi5, Hmgn1, Lage3, Trnt1, Prpsap2, Mtus1,
Lig1, Cxxc5, Nedd8, Med1, Ipo7, Hmgn3, Cdh1, Msl1, Dnttip2, Uhrf2, Minpp1, Lamp1, Ddx6, Gatad2b, Anxa1, Rps8, Baat, Ctla2a, Zcchc7
